Organism: Homo sapiens
Source: Enrichr library LINCS L1000 Chem Pert
Set type: genes differentially expressed after treatment with a drug or compound
Resource: https://clue.io/

Up-regulated or higher (95):
- AAK1 (AP2 associated kinase 1)
- AASS (aminoadipate-semialdehyde synthase)
- ABCA4 (ATP binding cassette subfamily A member 4)
- ADCY2 (adenylate cyclase 2)
- ADH5 (alcohol dehydrogenase 5 (class III), chi polypeptide)
- AKT1 (AKT serine/threonine kinase 1)
- ANKRA2 (ankyrin repeat family A member 2)
- ANO10 (anoctamin 10)
- APC (APC regulator of Wnt signaling pathway)
- APC2 (APC regulator of Wnt signaling pathway 2)
- APOBEC3A (apolipoprotein B mRNA editing enzyme catalytic subunit 3A)
- ARHGAP19 (Rho GTPase activating protein 19)
- ARHGAP22 (Rho GTPase activating protein 22)
- ARHGEF3 (Rho guanine nucleotide exchange factor 3)
- ASMTL (acetylserotonin O-methyltransferase like)
- ATXN10 (ataxin 10)
- BBLN (bublin coiled coil protein)
- BCLAF1 (BCL2 associated transcription factor 1)
- BIRC2 (baculoviral IAP repeat containing 2)
- BMAL1 (basic helix-loop-helix ARNT like 1)
- BRAP (BRCA1 associated protein)
- BZW1 (basic leucine zipper and W2 domains 1)
- C19orf53 (chromosome 19 open reading frame 53)
- CAPRIN1 (cell cycle associated protein 1)
- CD300A (CD300a molecule)
- CD3E (CD3 epsilon subunit of T-cell receptor complex)
- CDC40 (cell division cycle 40)
- CDKN2D (cyclin dependent kinase inhibitor 2D)
- CEP76 (centrosomal protein 76)
- COL4A1 (collagen type IV alpha 1 chain)
- COL4A3 (collagen type IV alpha 3 chain)
- COLGALT2 (collagen beta(1-O)galactosyltransferase 2)
- CPD (carboxypeptidase D)
- CRKL (CRK like proto-oncogene, adaptor protein)
- CUL9 (cullin 9)
- CYLD (CYLD lysine 63 deubiquitinase)
- DCAF11 (DDB1 and CUL4 associated factor 11)
- DDX47 (DEAD-box helicase 47)
- DHRS7 (dehydrogenase/reductase 7)
- DICER1 (dicer 1, ribonuclease III)
- DNTTIP2 (deoxynucleotidyltransferase terminal interacting protein 2)
- EIF4B (eukaryotic translation initiation factor 4B)
- EPS8L1 (EPS8 signaling adaptor L1)
- EPS8L2 (EPS8 signaling adaptor L2)
- ERAL1 (Era like 12S mitochondrial rRNA chaperone 1)
- EXOSC9 (exosome component 9)
- FLJ42627 (uncharacterized LOC645644)
- FLNA (filamin A)
- FOXG1 (forkhead box G1)
- GADD45B (growth arrest and DNA damage inducible beta)
- GCLC (glutamate-cysteine ligase catalytic subunit)
- GHR (growth hormone receptor)
- GRK6 (G protein-coupled receptor kinase 6)
- GRN (granulin precursor)
- GTF2H3 (general transcription factor IIH subunit 3)
- HLA-DRA (major histocompatibility complex, class II, DR alpha)
- HLF (HLF transcription factor, PAR bZIP family member)
- HNRNPA3 (heterogeneous nuclear ribonucleoprotein A3)
- HNRNPH2 (heterogeneous nuclear ribonucleoprotein H2)
- HOMER2 (homer scaffold protein 2)
- IFT122 (intraflagellar transport 122)
- ITGA2B (integrin subunit alpha 2b)
- ITGB3 (integrin subunit beta 3)
- JPT2 (Jupiter microtubule associated homolog 2)
- JUN (Jun proto-oncogene, AP-1 transcription factor subunit)
- KLHL21 (kelch like family member 21)
- MPC2 (mitochondrial pyruvate carrier 2)
- NALF2 (NALCN channel auxiliary factor 2)
- NKAPD1 (NKAP domain containing 1)
- NOSIP (nitric oxide synthase interacting protein)
- NPBWR2 (neuropeptides B and W receptor 2)
- NPEPL1 (aminopeptidase like 1)
- NQO2 (N-ribosyldihydronicotinamide:quinone dehydrogenase 2)
- NR2F6 (nuclear receptor subfamily 2 group F member 6)
- PAX4 (paired box 4)
- PLCE1 (phospholipase C epsilon 1)
- PLS1 (plastin 1)
- PMPCA (peptidase, mitochondrial processing subunit alpha)
- PNLIPRP2 (pancreatic lipase related protein 2 (gene/pseudogene))
- PPP1R7 (protein phosphatase 1 regulatory subunit 7)
- PTN (pleiotrophin)
- RAP1GAP (RAP1 GTPase activating protein)
- REEP4 (receptor accessory protein 4)
- RFX5 (regulatory factor X5)
- RHOV (ras homolog family member V)
- RPA1 (replication protein A1)
- RREB1 (ras responsive element binding protein 1)
- SIRT3 (sirtuin 3)
- ST3GAL6 (ST3 beta-galactoside alpha-2,3-sialyltransferase 6)
- STIMATE (STIM activating enhancer)
- STX1A (syntaxin 1A)
- TANK (TRAF family member associated NFKB activator)
- TCP11L1 (t-complex 11 like 1)
- TLCD3A (TLC domain containing 3A)
- ZC3H7B (zinc finger CCCH-type containing 7B)

Down-regulated or lower (27):
ARHGAP25 ELAVL1 NMT1 COX7A2 FUT8 CAPRIN1 ZNF821 COX7B DNAJB4 GATA3 CWC25 FAM120A CRB1 PHC1 ITIH4 ACOX1 AOX1 GP9 CDK1 ZSCAN18 INHBE ASPN KRT31 CAPNS1 ZNF862
CHIC2 ZSCAN2

Set: CPC012 HCC515 6H-BRD-K72615639-10.0
